Activin Bmp4 Directs Derivatives GSE55275 1
Homo sapiens, Enrichr library RNAseq Automatic GEO Signatures Human

Study: GSE55275
Set type: genes differentially expressed between conditions of a GEO RNA-seq study

Up-regulated or higher (250):
ABCA8, ABCC9, ACE2, ACOT2, ADAM19, ADAMTS19, ADAMTS6, ADAMTS7P3, ADCY6, AFP, AHNAK, AKAP6, AKR1B1, ALCAM, ALPK3, ALS2CL, ANKRD1, ANKRD18A, ANLN, ANXA1, ANXA3, ARFGEF3, ARHGAP11A, ARHGAP23, ARHGEF6,
ARRDC4, ARSJ, ASPM, ATP1A3, ATP2B4, ATP8A1, ATRNL1, B3GALNT1, B3GNT2, BIRC5, BMP1, BUB1B, C12orf75, CALD1, CASQ2, CAV1, CAV2, CCN2, CCNA2, CCNB1, CCNB2, CCND1, CD36, CDC20, CDK1,
CDKN1A, CDKN2B, CENPF, CH17-264B6.3, CIT, CKAP2L, CLU, CMBL, CNTN1, COBL, COL12A1, COL1A1, COL21A1, COL3A1, COL4A1, COL4A2, COL5A2, COL6A3, CREB5, CRMP1, CRYAB, CSMD1, CSRP1, CSRP2, CTD-2192J16.22,
CUX2, DCLK2, DENND3, DEPDC1, DIAPH3, DOK7, EDIL3, EFEMP1, EHD3, EIF5A2, EMP2, ENC1, FABP5, FGA, FGB, FGD6, FGF1, FGF12, FREM2, FUCA2, GAB2, GADD45A, GALE, GAS6, GAS7,
GCNT2, GDF15, GDF6, GJA1, GLDC, GOLGA8J, GOLGA8T, GPC1, GRID1, GTSE1, GYG1, GYPC, HAND1, HMGA2, HOPX, HSPB2, HSPB6, ICA1, INHBA, INPP4B, INPP5D, IQGAP3, ITGA1, ITGA11, JADE1,
KANK4, KCNH7, KIAA0040, KIF20A, KIF2C, KIF3C, KITLG, KPNA2, KRT7, LACC1, LAMA1, LAMA2, LAMB1, LGI2, LRP2, LRP8, LRRC2, LUM, LYPD1, MAOB, ME1, MICAL3, MKI67, MLLT11, MMP2,
MYBPC3, MYH7, MYL2, MYRF, NAV1, NEK2, NHSL1, NHSL3, NPNT, NPPA, NPPB, NRCAM, NSG1, NUSAP1, OPTN, OSBPL10, PAPPA, PAQR8, PARM1, PCDH20, PCSK6, PDE10A, PDE5A, PDLIM1, PGRMC2,
PHLDB2, PIK3R3, POPDC2, PRR11, PTTG1, RAB31, RAB6B, RAI14, RBM20, RIMS4, RND3, RNF150, RP11-1415C14.4, RP11-392E22.9, RP11-82H13.2, RP11-958N24.2, RP5-1022E24.6, RPL7P1, S100A10, SCN5A, SERPINA1, SERPINB1, SERPINE1, SHROOM3, SIRPA,
SLC1A3, SLC27A6, SLC5A1, SLC7A5, SNCAIP, SNX18P3, SPARC, SPECC1, SRPX, STARD4, STARD9, STAT4, STK39, STMN2, STRN, SULF1, SULF2, SYNPO, SYT13, SYT9, SYTL5, TACC3, TAGLN, TBX18, TCAP,
TENM3, TES, TFRC, TGFBI, THSD4, TLN2, TMEM71, TMEM88, TMSB4X, TMTC1, TNFRSF10C, TNS1, TNS3, TOP2A, TPX2, TROAP, TTR, TUBA1C, TUBB3, TXNIP, UBE2SP2, UBR4, UCHL1, UCK2, ZC3HAV1L

Down-regulated or lower (250):
CPS1, ZNF385B, HHATL, AC009022.1, PLAT, ADCY1, TBX3, ZSWIM5, BASP1, PITX3, HS3ST3A1, BMPER, ADAMTS3, SMOC1, SAMD11, RP11-514P8.7, EML1, PRSS23, ZNF503, CA5B, EPHA7, DGKI, MEIS2, HTR1B, DGKB,
NR4A1, SPOCK3, PIANP, KIAA0319, DOK4, RIMBP2, HS3ST3B1, KLHL41, LSAMP, BAMBI, SCAND2P, EPHB2, FIBIN, C7, TCEA3, BST2, YBX2, EPHA8, TNNI3K, RNF157, GBP2, TSPAN15, MAF, TAFA4, COL2A1,
BRINP2, FAM222A, PPP1R3A, CRABP2, FTH1P15, PCYT1B, FER1L6, DACT1, LTBP1, MYOZ1, MYO1D, PLCB1, TESK2, ELAVL2, TMEM41A, ACHE, RGL3, ITGA10, COL16A1, GRIA4, ATP1A1, PEG10, BMP2, DUSP6, TJP2,
MAPK10, IRX1, RASL12, GOLIM4, KCNN1, MYOM2, HAS2, TSPAN7, MAOA, KBTBD8, SPRY4, SMAD2, PHACTR3, CACNA2D4, GPR183, SLC2A3, NELL2, GNRHR2P1, GLUL, ZFP36, NCEH1, SUSD4, CAPN3, SLC24A3, RYR1,
LRP1B, DAB1, C3orf80, ST6GALNAC3, GJD2, ADAMTS15, MN1, RXRG, CACNA1G, TSPAN18, KCNIP2, GPC3, NFYB, SNCA, PLEKHA6, TMEM255A, ZNF385D, LMO2, BCL6, ID1, EHBP1L1, RAPGEFL1, TGFB2, PPP1R3E, TESC,
CFAP44, ANTXR1, SEMA7A, ADRB2, GNAO1, NAP1L1P1, HOXB3, INPP5B, RTL5, SORCS3, PLPP3, DYNC1I1, TSC22D1, WNT2, SORCS1, COLEC12, CXCL12, CYP27A1, ID3, SLIT1, LIPH, ADRA1B, FNIP2, MCC, FGF10,
CPNE5, SCD5, SMAD9, ABRA, CX3CR1, UQCRBP1, ABAT, PRKD1, TMEM200B, SCMH1, P3H2, CPXM1, SERPING1, DCP1B, VAMP8, FRMD3, PPFIA2, NGFR, LMOD1, ADGRL1, SMAD7, SIX1, CTNNBL1, CPT1C, THBS4,
ABHD6, KLHL14, LRRN1, UNCX, HMCN1, ARTN, RP11-123K3.4, TNFAIP3, MYH6, AC024937.6, THBS1, PRKCH, HOXB2, BIN1, PBX3, IGLON5, MMP15, FOXC1, CNTN5, LMO3, ZFP62, HOXB4, RP11-766H1.1, WSCD2, DPP7,
GRIA1, TBKBP1, FBXO40, CTDSP1, AQP7, ID4, TBX21, NIPAL4, BOC, DPP3P2, SLIT3, NCALD, RSPO3, STAC3, TNNC2, CYSLTR2, MDGA1, NELL1, RBM38, WNK2, JAKMIP2, CASQ1, ACTN3, STXBP6, SLC4A1APP1,
SEPTIN4, ADAMTSL2, ASAH1, COLQ, RP11-570P14.1, ART5, HRC, C1orf54, KCNMA1, MINAR1, IFITM1, ADCY8, FOXH1, S100A8, RGMA, TSPAN2, FZD7, DDN, RP11-428P16.2, CA11, GREM2, UBE2QL1, ASTN1, CCDC80, IRX2
